Organism: Homo sapiens
Source: Enrichr library LINCS L1000 Chem Pert
Set type: genes differentially expressed after treatment with a drug or compound
Resource: https://clue.io/

Up-regulated or higher (94):
WASHC3, XK, MBNL1, TNFRSF25, RPAP1, DOP1A, MTMR7, ARID4B, MEST, OGFOD1, RFX1, DTNA, WSB2, ALDH7A1, RB1, LOC100499177, CYP1A2, NPEPL1, HAVCR1, TAX1BP1, NCOA3, ARID1A, SPINK2, PPOX, APOOL,
IGF1R, ARHGAP28, SRC, ZPBP, C5, SQLE, ZNRF4, FGFR4, SPPL2B, CYP39A1, EIF5, POLB, KAZN, IPPK, IKBKB, ZNF79, ZNF84, ZNF821, BRCA1, ANAPC5, ZP2, DIMT1, ESYT1, FBXO24, XRCC6,
RRP1B, METTL4, DEFB1, ZNHIT6, ZNF839, ASB4, PPP1R14B, ETAA1, GRIK1, ZNHIT3, CD40, ZNHIT2, POLR1HASP, SLC30A10, ALG12, NOC2L, ZNHIT1, FAM234B, KCND3, ZNF783, PCMT1, SOD2, TFDP1, NRTN, RRAGA,
SOX11, WNT7A, MVB12B, CD4, TOP2A, PTMA, ZNF93, CEP104, AQP9, ITPR1, ABI2, ZNF787, HSPA1A, ZRSR2, REEP4, CNOT7, UBR7, COCH, LOC100170939

Down-regulated or lower (96):
- DECR2 (2,4-dienoyl-CoA reductase 2)
- CASP1 (caspase 1)
- IGFBP1 (insulin like growth factor binding protein 1)
- CTNNA1 (catenin alpha 1)
- GAR1 (GAR1 ribonucleoprotein)
- KLK10 (kallikrein related peptidase 10)
- TRMT5 (tRNA methyltransferase 5)
- NPM1 (nucleophosmin 1)
- FANCC (FA complementation group C)
- RETREG2 (reticulophagy regulator family member 2)
- CD44 (CD44 molecule (IN blood group))
- CDH6 (cadherin 6)
- ITSN2 (intersectin 2)
- CSPG4 (chondroitin sulfate proteoglycan 4)
- TJP1 (tight junction protein 1)
- DNAH17 (dynein axonemal heavy chain 17)
- ATAD2 (ATPase family AAA domain containing 2)
- CDC14B (cell division cycle 14B)
- PSMC6 (proteasome 26S subunit, ATPase 6)
- HLA-DQB1 (major histocompatibility complex, class II, DQ beta 1)
- RAD54L2 (RAD54 like 2)
- IGFBP2 (insulin like growth factor binding protein 2)
- DHRS2 (dehydrogenase/reductase 2)
- NOL3 (nucleolar protein 3)
- HLTF (helicase like transcription factor)
- PRCP (prolylcarboxypeptidase)
- ACTL7A (actin like 7A)
- ERBIN (erbb2 interacting protein)
- SEC22B (SEC22 homolog B, vesicle trafficking protein)
- GPR161 (G protein-coupled receptor 161)
- ASMT (acetylserotonin O-methyltransferase)
- TOR1A (torsin family 1 member A)
- DNAJC4 (DnaJ heat shock protein family (Hsp40) member C4)
- CELA2B (chymotrypsin like elastase 2B)
- ARPP19 (cAMP regulated phosphoprotein 19)
- BCL10 (BCL10 immune signaling adaptor)
- DNAJC12 (DnaJ heat shock protein family (Hsp40) member C12)
- CDT1 (chromatin licensing and DNA replication factor 1)
- CUL9 (cullin 9)
- COL8A1 (collagen type VIII alpha 1 chain)
- C11orf71 (chromosome 11 open reading frame 71)
- EPHA7 (EPH receptor A7)
- DNPH1 (2'-deoxynucleoside 5'-phosphate N-hydrolase 1)
- IGL (immunoglobulin lambda locus)
- DDX23 (DEAD-box helicase 23)
- SIRT5 (sirtuin 5)
- USP19 (ubiquitin specific peptidase 19)
- DPT (dermatopontin)
- AP1M2 (adaptor related protein complex 1 subunit mu 2)
- GRB10 (growth factor receptor bound protein 10)
- CIB2 (calcium and integrin binding family member 2)
- BCKDK (branched chain keto acid dehydrogenase kinase)
- CDK7 (cyclin dependent kinase 7)
- FAM120A (family with sequence similarity 120 member A)
- HHEX (hematopoietically expressed homeobox)
- APOC4 (apolipoprotein C4)
- RASGRF1 (Ras protein specific guanine nucleotide releasing factor 1)
- DUSP10 (dual specificity phosphatase 10)
- CENPM (centromere protein M)
- MFNG (MFNG O-fucosylpeptide 3-beta-N-acetylglucosaminyltransferase)
- PUM2 (pumilio RNA binding family member 2)
- KLHL22 (kelch like family member 22)
- DVL2 (dishevelled segment polarity protein 2)
- PDIA6 (protein disulfide isomerase family A member 6)
- PRB1 (proline rich protein BstNI subfamily 1)
- CACNB1 (calcium voltage-gated channel auxiliary subunit beta 1)
- ERC2-IT1 (ERC2 intronic transcript 1)
- DPYD (dihydropyrimidine dehydrogenase)
- KNOP1 (lysine rich nucleolar protein 1)
- REX1BD (required for excision 1-B domain containing)
- ADAM18 (ADAM metallopeptidase domain 18)
- GINS1 (GINS complex subunit 1)
- DOCK6 (dedicator of cytokinesis 6)
- CALCB (calcitonin related polypeptide beta)
- ATP2C1 (ATPase secretory pathway Ca2+ transporting 1)
- ASAP3 (ArfGAP with SH3 domain, ankyrin repeat and PH domain 3)
- ASGR2 (asialoglycoprotein receptor 2)
- STAMBP (STAM binding protein)
- DTNB (dystrobrevin beta)
- ISG20L2 (interferon stimulated exonuclease gene 20 like 2)
- AGK (acylglycerol kinase)
- ARL2BP (ARF like GTPase 2 binding protein)
- PTK2B (protein tyrosine kinase 2 beta)
- PVRIG (PVR related immunoglobulin domain containing)
- DPY19L2P2 (DPY19L2 pseudogene 2)
- ATG3 (autophagy related 3)
- MYDGF (myeloid derived growth factor)
- CLINT1 (clathrin interactor 1)
- CLEC4M (C-type lectin domain family 4 member M)
- CASP10 (caspase 10)
- UFM1 (ubiquitin fold modifier 1)
- ACVR2B (activin A receptor type 2B)
- DSCR4 (Down syndrome critical region 4)
- ACYP2 (acylphosphatase 2)
- CSNK2A1 (casein kinase 2 alpha 1)
- HLA-DRA (major histocompatibility complex, class II, DR alpha)

Set: CPC019 A549 6H-BRD-K51454562-10.0
